Organism: Homo sapiens
Source: Enrichr library Drug Perturbations from GEO
Set type: genes differentially expressed after treatment with a drug or compound
Resource: http://www.ncbi.nlm.nih.gov/geo/

Up-regulated or higher (367):
IFITM1, HSPD1, INHBA, CXCL3, ZC3H12A, PRDX6, XPOT, MFAP1, SLC25A5, TSPAN8, KRT18, DAP3, SRGN, CD83, NAP1L1, DYNLT1, SLC20A1, RBMS1, RNF4, G0S2, TUBB3, TSC22D1, RPS24, ASAP1, HINT1,
MT2A, MLLT11, CEBPB, CCT3, VAMP7, DHCR24, NDUFA1, RRM1, SNRPA, ATP5PO, FH, KIFBP, PRSS3P2, HLA-C, PSMB6, ECD, GADD45A, HERPUD1, ATP5MJ, YWHAB, NPY1R, HMGCR, AMD1, NBPF14, TMA7,
PSMA5, ERGIC2, ACAT1, TUBA1C, MX1, LONP1, PSMA6, MRPL18, PSMA3, FTH1P5, CSTB, EIF3K, CS, TSPYL5, MT1X, AZIN1, ECHS1, HSP90AB1, DDX21, PPP1CC, LRP10, NDUFB5, CERS2, IER2, MAPK6,
TNFRSF12A, PSMC1, TARS1, TCN1, POLR2L, PSMD12, PCNP, RPF1, TMEM230, WASHC2C, RTN4, ANXA11, YPEL5, SUZ12, HIGD1A, CTSC, RPS14P3, FTH1, EIF2B2, MAGED1, IER3, RPN2, PSMC3, XPO1, RPS3,
CBR1, PFDN2, RSAD2, DKK1, NBPF15, TTC3, MRPS28, INSIG1, GOLM1, UBL5, CALM2, RPS18, LTA4H, MCTS1, SERBP1, IFNGR2, MT1H, PARP1, RND3, SERF2, ZNF706, SERTAD2, F2RL1, CD59, IMPA1,
CEBPD, PTX3, CAB39, FTL, ATP5F1B, TUBA4A, DHX15, PLAT, CD47, LPCAT1, SEC31B, RPS8, PSME2, ENY2, MTHFD1, NARF, KLF10, DIABLO, BIRC3, NRP1, SEC61B, DUSP6, UFD1, QARS, SGK1,
U2AF1, MRPL33, EIF3H, EIF2S1, SH3BGRL, SETD5, CDK4, CAP1, CCT5, NSF, TUBB4B, ADIRF, EIF4H, PSMD2, KARS1, LIPA, SRP54, WDR45B, APOBEC3C, CAPRIN1, CRABP1, PPARG, EIF1B, MRPL39, KCMF1,
ATP6V1E1, ACAT2, TBCA, DRAP1, LSM3, VIM, CSE1L, MYC, DDX50, SRSF2, SLIT2, DPP3, PCSK1N, ICAM1, DRG1, TRIB1, PRSS3, SELENOT, CTPS1, PSMB1, IL1B, PGRMC1, DENND5A, PPA1, SRP14,
LRRC59, BHLHE41, SLC25A3, RPL39, CORO1C, CD9, BMS1, UBE4A, HSD17B12, TFF1, EHD1, FBL, NMD3, CST3, PACSIN2, AHSA1, CCN1, ISG15, CDKN3, IARS2, PSMB5, MAPRE1, SDHA, RTL8C, HLA-A,
ALDH1A3, RAN, SNAPC1, ZMPSTE24, SELENOF, CXCL1, NDUFB6, SDCBP, KLHL21, SLIRP, MRPL42, DEK, MSMO1, PDCD6IP, GCLM, EIF2S2, IARS1, SH3BGRL3, IL6, PNRC2, RELN, PSMD10, EFNA1, EIF5, PSMD14,
PLAU, KCNK1, HSPA5, COX17, NDUFA13, SLC25A6, FST, PSMA1, EIF3CL, PSMD6, STIP1, RPL36AL, IRF1, WDR26, COPB1, MDH1, PRNP, CXCL6, CYCS, LGALS3, SSR2, CSF2, FTSJ3, LRRC47, RAB5IF,
C2CD2, HSP90AA1, H3-3B, MMP1, UCHL3, HHEX, CXCL8, JUNB, UBA1, PRPF8, LIF, RAI14, RCAN1, PSMC6, CCT4, PPP3CB, PSMD11, CMTM6, NOP10, GLO1, BNIP3, PPP1CA, CCDC47, CLIC4, TNFAIP3,
CPNE3, TXNRD1, FJX1, MT1HL1, ALDH18A1, HLA-B, NDUFAB1, RAC1, TSG101, RRM2, FOSL1, GBE1, NRIP1, NFKBIA, SHC1, PAICS, YTHDF1, HSPA8, MCL1, CYC1, TMED10, GOT2, KRT81, SEPTIN2, ATP9A,
SDC4, PLP2, PGM1, TMSB4X, RPS12, BIRC2, TMED9, FABP4, ARF4, PSMD1, FAM32A, HPCAL1, PPIF, ALDH9A1, NSA2, RGS2, CCL20, FAR2, UBA52, TIMP1, PSMA4, PSMB7, PSMA7, S100A10, POLR2B,
CXCL2, NAT10, ARHGAP29, IFI6, NOTCH2NLA, EPHA2, TMEM123, RPL41, AP2M1, TMEM70, IMMT, TALDO1, PPP1R15A, PSMB2, PSMB8, RIPK4, CCT2

Down-regulated or lower (233):
AARS1, ABHD14A, ACTB, ACTG1, AFG3L2, AGR2, ALDOA, ANXA2, ANXA5, ANXA6, AP2S1, AP3S1, ARID5B, ARL6IP5, ARPC1B, ASXL2, ATF4, ATP5F1E, ATP5PD, ATP6V0B, ATP6V0D1, ATP6V1F, BAG3, BASP1, BCL6,
C19orf53, CALR, CCDC92, CDC123, CFL1, CHCHD2, COL6A2, COLGALT1, COX4I1, COX5B, COX6A1, COX6C, COX7A2, COX7B, CSNK2B, CTCFL, CUTA, DAD1, DBI, DDIT3, DDX60, DNAJC24, DTX2P1-UPK3BP1-PMS2P11, DUSP5, DYNLT3,
EEF1A1, EEF1B2, EEF1G, EEF2, EMP3, ENO1, ENTREP3, ERH, FABP5, FADS1, FAM162A, FEZ2, FN1, FZD4, FZD8, GANAB, GAPDH, GLRX, GPX1, GSTK1, H2AC25, H2AC6, H2BC12, H2BC12L, H3P6,
HEY1, HIGD2A, HMGN3, HNRNPA1P10, HNRNPA2B1, HOXB13, HSPA1A, HSPB1, HUWE1, IDH1, IFIT1, IFITM3, IFRD2, IGFBP6, INHBB, IRAK1, ISCU, ITM2C, JTB, KRT75, LDHA, LDOC1, LGALS1, LOC100507328, LOC728825,
LSM1, LSM12, MANF, MDK, MIF, MIR1244-3, MORF4L1, MRPL49, MRPS17, MRPS7, MTCH1, MXRA7, MYL12A, MYL6, NDRG1, NDUFB1, NDUFB2, NDUFS3, NEDD8, NIPSNAP1, NME1, NME1-NME2, NOP53, NUPR1, OAZ1,
OPHN1, PABPC1, PARK7, PDCD10, PDIA3, PEPD, PFDN5, PFKM, PFN1, PHB2, PKM, PLEKHF2, PLOD3, PLPP3, PMS2P1, PMS2P5, PNN, POLR2J, POLR2J2, PPIA, PPIB, PRKCZ, PTMA, PUF60, RAB8A,
RHOA, RIN2, RIPOR1, RLIM, RNF187, RPL11, RPL12, RPL13, RPL13A, RPL13AP6, RPL18AP3, RPL21, RPL22, RPL26, RPL27, RPL27A, RPL30, RPL34, RPL35, RPL36, RPL38, RPL7, RPL8, RPL9, RPLP0,
RPLP1, RPS11, RPS13, RPS14, RPS15, RPS17, RPS19, RPS2, RPS20, RPS21, RPS23, RPS25, RPS27, RPS27A, RPS28, RPS29, RPS3A, RPS4X, RPS9, RPSA, S100A6, SDC1, SDF4, SLC35F2, SOX9,
SPATA20, SPHK1, SRSF9, STARD7, STUB1, SUMO2, TBCB, TFRC, THEM6, TIMM8B, TIMM9, TK1, TM4SF1, TM9SF2, TMED3, TMSB10, TNNT1, TOMM6, TPT1, TUBA1B, UBE2S, UQCR10, UQCRB, UQCRH, VAT1,
VCL, VDAC2, VPS4B, WDR6, YWHAE, ZDHHC7, ZMIZ1, ZYX

Gene set: arachidonic acid 444899 human GSE3737 sample 3119
Study: GSE3737
